Organism: Homo sapiens
Source: Enrichr library Diabetes Perturbations GEO 2022
Set type: genes differentially expressed in disease samples or models against controls
Resource: https://appyters.maayanlab.cloud/#/Gene_Expression_T2D_Signatures

Up-regulated or higher (178):
FCGBP PLEKHS1 TMEM174 CLDN8 CCR2 TM4SF5 POU4F3 SALL4 NRGN BARHL2 MISP PCP2 SOHLH1 ARHGAP40 KLRB1 FXYD3 CRTAM ADAM18 IL2 IGFLR1 TPH1 CABP2 CLEC10A LYPD5 CDHR5
PITX2 MYBPC3 EN2 SOX14 TMPRSS4 PKP3 TFF3 GDF1 LHX9 PRKAG3 POMC PILRA APOA4 HSD3B2 HOXD8 SPON2 KBTBD12 SYCP2L CDC50B F9 RAG1 MRGPRF LENEP ITGA11 TMEM265
TRAF3IP3 TUBAL3 DCST2 GSX1 SLC5A1 TBATA GCGR CYP27B1 TEX11 CHRM4 CRLF1 TREML4 TCF7L2 CCNO NLRP5 BRICD5 FBP2 S100A14 ZG16 FABP1 MYH3 PGLYRP2 HMX2 IL22 MOGAT2
TICAM2 HOXB9 SPINT3 MELK FGF23 CBLN3 EPHA1 TMIGD3 FAT2 PLA2G4C MUC15 FGF17 TFAP2E PPP3R2 CNPY1 NPSR1 KRT20 CXCL1 NLRP6 CGA MSH4 CCL7 PIGR IL13RA2 COX7B2
VWDE EMX2 KCNK15 LPAR5 ADGRG3 DEFB1 TTK NTF3 SIX3 APOC2 SLC39A5 TNFRSF4 PON1 ITGAE CELA3B PRL WNT2 CLDN22 LKAAEAR1 SLC28A1 MOS SLC6A3 TPTE TFAP2D TNFRSF9
TEX36 GABRA6 MUCL1 HTR2B KRT28 FAM227B SBK3 RTP3 PPP1R17 CYP26C1 TMEM150B TCF15 PTGDR2 ALOX15 SPINK1 SSTR5 CCDC142 LTBP2 SPINK13 ALPI SP5 LTB4R2 ARL13A MYH13 RNASE6
ILDR1 SLC6A18 PAX7 MC3R XCR1 WNT8B FBXO48 SYCP1 TMEM71 PAX5 CARTPT CYTIP ARHGEF33 NRK C1QL4 MYBPC1 BNIPL KRT12 APOB CATSPER4 OSTN FABP2 DYRK4 GABRD IYD
GSX2 CPB1 ITPKA

Down-regulated or lower (156):
AADAT, ABCA12, ABCA13, ADAMTS12, ADGB, AKAP14, AKNAD1, AKR1D1, ANGPTL4, ANKMY1, ANKRD33, ANXA8, AOC3, AQP7, ARHGAP28, ARHGAP8, ARHGEF38, ART4, ASB14, BATF, BMP8A, C6, CCDC150, CCDC33, CCL22,
CD200R1, CD6, CLDN2, CLEC18A, CLIC3, CLNK, CNTD1, CPS1, CTSW, CXCL10, DKK1, DNMT3L, DYDC1, EFHB, EHF, EXO1, FAM229A, FGR, FOXB2, FOXL1, FOXN1, FOXP3, GATA5, GFRAL, GIMAP7,
GLRA1, GNGT1, GOT1L1, GPR20, GPX6, HAAO, HEATR4, IFI44, IL12A, IL17F, IL1A, IL6, IL7, INSRR, ITGA2, KCNE3, KLHL10, KLK7, KRT35, KRT7, LBX2, LHX6, LMNTD2, LMOD2, LMOD3,
LRRC15, LRRC36, LY6G6C, MAPK15, MFAP5, MFRP, MPZ, MS4A4A, MUC6, MUSK, MYBPH, MYH8, MYOT, MZB1, NEK5, NHERF4, NKX1-2, NR1H4, OBP2A, OBP2B, OTOP1, PARPBP, PAX1, PKP1, PLA2G2C,
PLET1, PLSCR5, POU2F3, PPBP, PPEF2, PRAM1, PRLHR, PRR32, PRSS57, PTPRQ, RAB38, RAB44, RASEF, RNASE10, SACK1E, SCGB1C1, SCN4A, SCUBE2, SEC14L3, SH3RF2, SIX1, SLC13A1, SLC25A43, SLC26A3, SLC26A5,
SLC28A3, SLC2A2, SLC47A2, SNTN, SOAT2, SPAG17, SPATA45, SPDEF, SPO11, SSTR4, STMND1, STPG2, TAT, TKTL2, TMEM154, TMEM239, TRPV1, TTC16, TTLL6, TULP1, ULBP1, USP51, VAX2, VMO1, WDR72,
WDR86, WFDC13, WFDC2, ZC3H12D, ZFP69, ZPBP2

Gene set: GSE149468 Fasting-18Hrs Mm Brainstem
Study: GSE149468
